Organism: Homo sapiens
Source: Harmonizome dataset NIBR DRUG-seq U2OS MoA Box Gene Expression Profiles
Set type: drug perturbation
Association: gene-drug perturbation associations by differential expression of gene following drug perturbation
Measurement: gene expression by RNA-seq

Increased expression (6):
- RPL32 (ribosomal protein L32)
- ALLC (allantoicase)
- BUD13 (BUD13 spliceosome associated protein)
- MYL2 (myosin light chain 2)
- CKLF (chemokine like factor)
- RERGL (RERG like)

Decreased expression (14):
GNL3, TMEM60, DMWD, GTPBP2, PRKD3, MAP2K1, CENPS-CORT, G6PC3, TBC1D23, MFHAS1, ZFP91, JPT1, PPP4R1, PGK1

Gene set: AD-30-SU93_0.01uM
Dose=0.01uM, Isoloxapine, Dopamine D2 Receptor Ligands;Dopamine D1 Receptor Ligands;Dopamine D3 Receptor Ligands;Dopamine D4 Receptor Ligands;5-HT2A Receptor Ligands targeting DRD1, DRD2, DRD3, DRD4, HTR2A (Novartis, 10381810)
Link: https://pubchem.ncbi.nlm.nih.gov/compound/10381810
